# A549 ALISERTIB 100NM 24H

Organism: Homo sapiens
Source: Enrichr library Sciplex Drug Perturbation Signatures 2025
Set type: genes differentially expressed after treatment with a drug or compound
Resource: https://jaspar.elixir.no/

Up-regulated or higher (500):
ABCC1, ABCC2, ABCC4, ABHD3, ABLIM1, ABTB3, ACER2, ACTN4, ACTR2, ADAM17, ADCY6, ADGRG6, AGFG1, AGMO, AHNAK2, AK1, AK8, AKAP13, AKAP8L, AKR1C2, AKR1C3, ALCAM, ALDH1A1, ALDH3A1, ANK3,
ANKRD11, ANKRD30A, ANTXR1, ANXA1, ANXA13, ANXA2, ANXA4, APH1B, APTX, ARFGEF2, ARHGAP18, ARID1B, ARL15, ARMC9, ASCC3, ASPH, ASTN2, ASXL2, ATF7IP2, ATOSA, ATP2A2, ATP6V1D, ATP6V1H, ATXN10, ATXN7L1,
AXL, B4GALT5, BABAM2, BAX, BAZ2B, BBS4, BBS9, BCAS3, BCL2L1, BICC1, BICDL1, BLVRB, BMERB1, BMPR2, BNC2, BRD3, BSG, C5AR1, CA12, CADM1, CADPS2, CALR, CAMK1D, CANX, CASK,
CBFA2T2, CCDC6, CCDC7, CCDC91, CCND1, CCND3, CD44, CD70, CD81, CDC42BPB, CDPF1, CEACAM6, CEBPZOS, CEMIP, CEMIP2, CEP120, CEP85L, CERCAM, CHD9, CHN1, CHORDC1, CLEC16A, CLIP1, CLN8, CLPTM1,
CLU, CMBL, CMIP, CNOT4, COL4A4, COL4A5, COLQ, COQ8B, CPA6, CPEB4, CPPED1, CRIM1, CRTAC1, CTNND1, CTSD, CUEDC1, CUL5, CYB5B, CYFIP2, CYP20A1, CYP24A1, DAD1, DCAKD, DCBLD2, DCTN4,
DCTN5, DDB2, DDHD2, DDX39B, DENND4C, DHX36, DHX8, DIAPH2, DLG1, DLGAP3, DLGAP4, DMD, DMWD, DNAJC16, DNM3, DOCK10, DOCK3, DSPP, DST, ECE1, EFNA5, EGFR, EHBP1, EHD2, EML2,
ENO1, EP400, EPB41, EPB41L1, EPHX1, EPRS1, ERC2, ERCC6, ERGIC1, ERP29, ESCO1, ETFA, EVA1C, FADS2, FASN, FAT1, FBN2, FBXO11, FILIP1, FLII, FNDC3B, FOXJ3, FRMD5, FTH1, FTL,
FUCA2, FXN, GALNT1, GALNT15, GCLM, GCNT2, GCNT3, GOLGA4, GPAA1, GPC1, GPRC5A, GRAMD1A, GRIN2B, GSK3B, GTF2A2, GTF3C1, GULP1, H1-10, HAVCR1, HEATR5A, HEATR5B, HECW2, HERC4, HERPUD2, HIF1A,
HKDC1, HMOX1, HNRNPH1, HSD17B12, HSD17B14, IFT54, IFT81, IGF1R, IGFBP4, IGFBP7, IGSF1, IGSF11, IMMP2L, INPP4B, INTU, IREB2, IRS1, ITGA3, ITGB5, ITPK1, ITPRIPL2, JAK1, JARID2, KATNIP, KCNMA1,
KDELR1, KIAA1191, KIDINS220, KIFC3, KLF7, KLHL12, KRT19, KRT8, KYNU, LACTB, LACTB2, LAMB1, LEPROT, LIMA1, LITAF, LMAN2, LRBA, LRMDA, LSAMP, MACF1, MAML2, MAP1B, MAP2K1, MAP2K5, MAP3K1,
MAP4, MAP4K5, MAP7, MAST4, MATN2, MBD5, MDM2, MED4, MEGF8, MEGF9, MEIS2, METTL15, METTL6, MFGE8, MGST1, MICU1, MITF, MLEC, MON2, MRTFA, MTCL1, MUSK, MYO1B, MYO1E, MYO5A,
MYO9A, MYOF, NACC2, NAV3, NBEA, NCBP3, NCEH1, NCOA3, NDUFAF6, NDUFS1, NEDD4, NFAT5, NGLY1, NIPSNAP1, NOLC1, NPAS2, NRCAM, NRG1, NT5DC1, NTN4, NTRK3, OCIAD1, OSMR, OST4, PACSIN2,
PALLD, PAPPA, PARG, PBX1, PCCA, PCDH9, PCLO, PCYT1A, PDE7B, PDGFD, PDIA4, PDZD8, PHF12, PIK3C2A, PKD1L2, PLCB4, PLCD3, PLCH1, PLD5, PLEC, POLR2L, POTEF, PPHLN1, PPIB, PPM1H,
PPME1, PRAG1, PRNP, PRPSAP2, PRSS23, PSMD2, PTEN, PTGS2, PTP4A1, PTPRJ, PTPRK, PTPRM, PUM1, RAB10, RAB21, RABGAP1L, RASSF3, RBFOX3, RBM47, RBMS1, RCL1, RERE, RETREG3, REV3L, RFX7,
RGS20, RHOBTB3, RIN2, RLF, RNF43, ROBO1, ROCK2, RPL10A, RPL28, RPL30, RPL36, RPL39, RPL8, RPLP1, RPN1, RPS13, RPS14, RPS15, RPS18, RPS19, RPS27L, RPS6KC1, RRM2B, RTCB, S100A11,
S100A4, SAMD12, SAMD5, SCAF11, SCARB1, SCD, SECISBP2, SEMA3C, SENP6, SEPTIN9, SERPINE1, SESN1, SESN2, SETX, SGCD, SH3PXD2A, SH3PXD2B, SIL1, SIPA1L3, SLC27A2, SLC30A1, SLC35F3, SLC35F5, SLC38A6, SLC44A5,
SLC7A11, SLCO3A1, SLTM, SMAD3, SMYD3, SNAP25, SNW1, SNX6, SOCS5, SOCS6, SOS1, SPATS2L, SPECC1, SPTBN1, SPTBN4, SRGAP2, SRPK2, SRRT, STAT1, STOM, STYXL1, SUGCT, SULF2, SVIL, SYNE1,
SYT1, TANC2, TARS2, TBC1D5, TBC1D9, TCF7L2, TEAD1, TERF2, TEX9, TGFBI, TGFBR2, THSD4, TIGAR, TIMP2, TKT, TM4SF1, TM7SF3, TMCC1, TMCO4, TMEM106B, TMEM117, TMEM135, TMEM164, TMEM267, TMEM63B,
TNFRSF10B, TNFRSF10D, TNRC6C, TNS3, TOGARAM1, TPR, TRAM1, TRAPPC6A, TRERF1, TRIM66, TRPM7, TSC22D1, TSEN2, TSPAN6, TTC7A, TULP4, TXNRD1, UBAP1, UBASH3B, UBC, UBE2H, UBL3, UBR5, UQCC1, UQCC2,
USP25, USP33, USP34, USP39, USP8, VDAC2, VPS13C, VPS13D, WDR41, WDR43, WDR73, WWC1, WWC3, WWTR1, XPC, YIPF4, ZBTB20, ZBTB38, ZC3HAV1, ZFAND6, ZHX3, ZMYND8, ZNF207, ZNF236, ZNF480

Down-regulated or lower (500):
CAMK2N1, TOP2A, UBE2K, TPD52, XRCC2, TNPO1, HIPK3, CEP128, GCLC, VPS13A, MUC5B, ANKRD44, FANCI, HNRNPL, WDR62, SEPTIN7, RPL27, MED13L, PDE3A, TMPO, MCM10, SHMT1, ASH1L, TNPO3, NCOR2,
KNTC1, RALY, NONO, ATAD2, RBM14-RBM4, NR3C1, ASXL1, CCDC57, MBTD1, FGL1, HNRNPA3, EGLN1, NR4A2, ARHGAP5, RAPGEF1, NCOR1, DHDDS, RABL6, ARIH1, RPS6KA3, KIAA1958, PDSS1, FBXO17, MRPL13, RPL27A,
ARID2, DCAF6, HNRNPUL1, TUBA1C, ATP2B1, FGG, PTER, STK24, FOXN2, LARGE1, CPT1A, TACC2, MAN2A1, KPNA1, EDN1, FGB, CDC25C, TGOLN2, MKI67, CLASRP, PTPRF, FAM193A, FCGBP, TJP1, CUX1,
SRRM1, PKM, TBL1X, UBE2D2, KANK1, JUP, GJD3, MMS22L, SRSF4, IL13RA1, NUP210, PACS1, CTPS2, CENPK, POLA1, RNASEH1, KIF4A, TUBB, KIF14, SKIL, UBE2B, FOSL1, ACACA, SLC2A3, SYNE2,
EBF1, DEK, MRPL12, CMC2, SMC4, ATE1, ANP32B, DNAJC2, BLM, UGGT2, CENPE, PPP1R12A, USP36, NOP58, PCSK6, IARS1, MYLK, SMIM44, OSBPL10, ECT2, KIF13B, MAP3K14, SETD2, MIS18BP1, GNAS,
CCDC138, CLIC4, PHLPP2, TBC1D8, PDE4D, PRR11, RBBP8, STRN3, ZNF609, PDS5A, CDCA2, NAP1L1, LARP4B, LMAN1, RNASE1, LRRFIP2, PMEPA1, DAPK1, R3HDM1, DDX56, RNF149, TACC1, KIF11, PCDHB16, LIN9,
CALU, EML4, BAZ1B, EIF2AK2, HJURP, AQR, SLC25A21, SIPA1L1, CENPF, CLIP2, NCAPD2, RHOF, CHD4, OPHN1, ERRFI1, TPI1, TM4SF20, HSPA9, SETDB1, TMBIM6, ARF4, PPP1R9A, DBF4B, LRP6, PDE8A,
LLGL2, TUBD1, ATP9A, SHTN1, CHRNA5, E2F3, RAPH1, EIF2S3, RPS6, MCM8, SBF2, IPO9, ARPP19, CYSTM1, RNF38, SH3D19, EIF5B, CPLX2, TXN2, KPNB1, ITCH, HGSNAT, TLK1, NUSAP1, KHDC4,
NCAPG2, LMNA, GATAD2B, GMDS, MPZL1, DYRK1A, EIF4G3, NCKAP5, NSD2, KLF5, TFDP2, RPS5, RMND5A, CNTNAP3B, CBX5, POLR2A, KRT81, GABPB1, TTC28, TPM1, CADM2, SMC6, THSD7A, USP6NL, HDGF,
WAPL, ARHGEF28, RHPN2, SGO2, POLE, SMYD4, RSF1, CRK, LRP8, PPP6R2, SH3RF2, TRPC4AP, PBX3, GNE, GDI2, SETBP1, ANLN, BRCA1, BIRC6, ADCY8, UGDH, SREK1, DCAF7, SF3B1, ADNP,
CYFIP1, FANCA, RB1CC1, MTUS1, TPST1, USP37, AOPEP, NCOA7, RNFT2, ATP1B3, CENPP, PPP2CB, NQO1, MYO19, PRC1, HSP90AA1, COL5A2, RPLP0, SENP5, STAT5B, PDLIM5, SRBD1, BMPR1A, SLC23A1, RAP1B,
PCYOX1, MTCL2, DSCAML1, FOXM1, ERC1, PDIA3, GPC6, HELLS, RPRD2, MELK, FANCL, TASP1, DIAPH3, EDARADD, KCMF1, CSGALNACT1, HNRNPC, YAP1, ABCC3, EIF2S2, CPLANE1, HAT1, BCCIP, PSD3, STIM1,
PPM1G, CACNA1D, POLK, PHF20, CACNA2D1, NR2C1, RRBP1, TAF15, CSNK2A2, CEP89, FN1, PIAS1, ATAD5, SIN3A, R3HDM2, NOVA1, ZNF346, PIGL, GSR, ETNK1, RNF13, RPL7A, USP48, ACTG1, TPM4,
KIF2A, NR4A1, CAPRIN1, FARP1, KIF21A, COX8A, DTL, IDH1, NEIL3, CGGBP1, NOL10, GPHN, TUBA1B, MCM4, PLCXD3, HNRNPF, PATJ, WSB1, MORF4L1, SMC3, LARP1, LDHB, SMG1, EVI5, DNPEP,
PTPRA, TIMELESS, PLCB1, UBE3C, ITGB1, TMOD3, PSMD8, HERC1, ARHGAP26, IGF2BP3, XPO1, ABL1, CNKSR3, MGLL, CMTM4, PIKFYVE, ZNF106, RBL1, TCF12, NRP1, SLC38A1, POLR1A, GLG1, RPL4, SHCBP1,
JMJD1C, PHIP, SLC39A11, VKORC1L1, SET, PPP2R2A, DIS3L2, TOPBP1, NINL, BRIP1, MUC5AC, CDR2, NUAK1, CD151, LRIF1, NUMB, VPS13B, DBF4, INTS7, RPH3AL, LRPPRC, DNA2, SPPL2A, DRC8, GPCPD1,
SSR1, MPHOSPH9, XRCC5, PIP4K2A, CELF1, FGA, FOXP1, KNL1, LAPTM4B, RAB1A, SRSF11, CASP8AP2, SNRNP200, LIMCH1, SMARCC1, ETF1, PARD3B, MYO5C, PTP4A2, POLA2, KIF5B, PHGDH, EFTUD2, METTL16, IRS2,
ACAP2, EPS8, PDIA5, SLC20A2, CLCN3, DDX46, PAFAH1B1, NUCKS1, FGD6, MAP3K20, PTPN12, OLA1, CMSS1, CHD1, RAD51B, RBM6, ARHGAP11B, ALDH3A2, EEIG1, RPS2, MED13, TPX2, RBM25, HP1BP3, NR1D2,
IPO7, YWHAE, NUP107, DIAPH1, MYADM, PKP4, ZC3H14, MASTL, AKAP12, SNRPD2, NCOA6, SLC12A2, GPRIN3, ADGRV1, IWS1, DCAF1, CHPT1, EXOC4, KIF18B, BMPR1B, AK3, SPIDR, RALGPS2, TMEM245, STK38L,
YWHAQ, WWOX, CEP192, NSRP1, CBL, COP1, TUBGCP5, COA1, ASPM, PDE10A, CNTN1, PPP6R3, EMP2, CSE1L, APBB2, MYO10, MYO1D, LPGAT1, PRKDC, GSE1, TP53, GRID1, ST6GAL2, SMAD2, SHANK2
